Gene set: Hl-60 Following Different Compounds GSE124422 1
Species: Homo sapiens
Database: Enrichr library RNAseq Automatic GEO Signatures Human
Study: GSE124422
Set type: genes differentially expressed between conditions of a GEO RNA-seq study

Up-regulated or higher (250):
ABHD14A-ACY1, ABHD17A, AC002398.9, AC018755.18, AC023283.1, AC073333.1, AC090498.1, AC125232.1, AC254944.1, ADM, AGAP4, AKT1S1, AL022067.1, ALDH16A1, ANO9, ARAP3, ARID3A, ARTN, ASF1A, ATF7, ATG16L2, ATP2B1, ATP6V0C, BAG3, BICRA,
C1orf122, C1QTNF3-AMACR, CA8, CAPN15, CBR1, CCDC106, CCDC85B, CCDC9, CCPG1, CDADC1, CDK3, CEBPA, CH17-385C13.2, CH507-9B2.1, CHPF2, CHURC1-FNTB, CKAP2L, COQ6, CPTP, CROCCP3, CXCL8, CYTH2, CYTIP, DDT, DEDD2,
DEF8, DENND5A, DNAJB1, DNAJB4, DVL3, EIF1B, EPDR1, ERLIN1, FASTK, FBRSL1, FBXL14, FBXL6, FBXO30, FBXO42, FCAR, FCGR1A, FLOT2, FOSL1, FRG1BP, FTL, FURIN, GABARAPL1, GADD45A, GATD3, GCLM,
GMEB2, GOLGA2P7, GPR107, GSR, GTF2H2B, GTF2IP12, GTF2IRD2B, HAMP, HCFC1, HSP90AB3P, IFNGR1, IKBKG, IL17RA, IRS2, ITGAX, ITPRIP, KCMF1, KCNE3, KDM2A, KDM6B, KEAP1, KIAA0513, KSR1, LA16C-306E5.2, LAP3P2,
LINC01347, LMO2, LRP12, LRP5L, LRRC37A2, LRRC8A, MAFG, MAFK, MAP3K14, MARVELD3, MBD1, MCL1, METRNL, METTL25B, MEX3D, MOB3C, MPZ, MSRB1, MT-CO1, MTCO1P12, MTCO1P40, MTSS2, MYPOP, NCF1, NEIL3,
NFKBIB, NINJ1, NQO1, NR2F6, NSMF, NUMBL, ORMDL3, OSGIN1, P2RY6, PDF, PET100, PGD, PIM3, PISD, PKD1P1, PLEC, PLK3, PLPPR3, PMAIP1, PPP1R15A, PPP1R16A, PPP5D1P, PRDM1, PRSS53, PSD4,
PTPRJ, PXK, RAB5IF, RAD54L2, RANGAP1, RANP1, RASSF7, RBM47, RETREG2, RHBDD3, RILP, RIT1, RNF114, RNF126, RNF24, RP11-106M3.2, RP11-1280N14.3, RP11-137J7.3, RP11-147I3.1, RP11-343C2.9, RP11-384K6.6, RP11-468E2.1, RP5-1022E24.6, RPL21P75, RPL41P2,
RPSA2, RREB1, RUBCN, RUNX1, S1PR3, SAPCD2, SDF2, SDHAP1, SERTAD1, SGTB, SH3BP5L, SLC19A1, SLC3A2, SLC48A1, SLC7A11, SLC7A5, SLX1B, SMAD1, SMAGP, SMG1P5, SNIP1, SPATA2, SPECC1L-ADORA2A, SPRY4, SQSTM1,
SRXN1, SSH1, SSNA1, ST20, STX16-NPEPL1, SUCNR1, SWT1, TBC1D13, TBC1D3E, TBL1X, TFE3, TFEC, TLNRD1, TLR4, TLR6, TMEM160, TMUB2, TNF, TNFAIP2, TNFRSF1A, TNRC18, TOLLIP, TPGS1, TRAPPC14, TRIB3,
TRIM69, TSC22D3, TSHZ3, TSPYL2, TUBA4A, TXNRD1, UBE2F-SCLY, UNKL, USB1, VLDLR, WEE1, XKR9, XXBAC-BCX105D18.9, ZBTB2, ZBTB47, ZBTB7A, ZCCHC2, ZFAND2A, ZFYVE21, ZNF316, ZNF503, ZNF516, ZNF672, ZNF778, ZSWIM8

Down-regulated or lower (250):
ABCA11P, AC006116.22, AC009950.1, AC083899.3, ACSF2, ACTL10, ADAM11, ADPRHL1, AGBL3, AIFM2, AKAP9, AL513122.1, ALAS1, AMACR, AMY1B, ANAPC4, ANKRD19P, AP000662.9, AP000936.1, AP4S1, ARRDC3, ATIC, BCL2L2-PABPN1, BCOR, BIRC3,
BLOC1S5-TXNDC5, BMPR1A, BOLA2B, BTG2, C11orf65, C1orf74, C8orf44, CBR4, CCDC112, CCDC86, CCN1, CCNE2, CDCA7, CDK5RAP1, CDKAL1, CELF6, CEMP1, CEP290, CERS1, CFAP53, CH507-9B2.3, CHAC2, CHCHD5, CIBAR1, CIPC,
CKAP4, CLSTN2, COG2, COG8, COX20, CPED1, CTC-435M10.3, CTC-451P13.1, CTD-2026D20.3, CTD-2116N17.1, CTD-2207O23.3, DDX59, DENND2D, DENND4A, DIPK2A, DNAJC15, DNAJC19P9, DNAL1, DYNLT2, E2F5, EDRF1, EEA1, EID1, EIF4E, ENPP2,
ERCC5, ERCC6L, FAM220A, FANCF, FANCL, FASTKD2, FBN2, FBXO22, FBXO5, FCRL5, FOXD4L5, FOXN2, FSD1L, GABPA, GALNT4, GFI1, GNG10, GOLGA6L4, GPRASP1, GTF2H2C_2, H3-3A, H3P16, HCAR1, HECTD2, HMGB1P5,
HNRNPA1L3, ICAM4, IGFBP4, IGHVII-30-43, IL9R, INTS6, ISOC1, KATNBL1, KCNJ5, KCTD12, KIAA2012, KIF17, KLF3, KPNA3, LACTB2, LIMA1, LPAR6, LRRC37A4P, LUC7L2, LY6G5C, LYRM2, MACIR, MANEA, MIR9-1HG, MOSMO,
MRM1, MRPL44, MRPS28, MRPS35, MYCBP, NABP1, NANP, NBPF9, NDUFA5, NDUFS4, NFKBIA, NFYA, NME1-NME2, NOC3L, NPAT, NPM1P23, NR2C2AP, NR2F2, NUDT12, PAQR7, PBK, PCNP, PGBD4, PHF14, PIP5KL1,
PMF1-BGLAP, POLR1F, POLR1G, POLR3G, PPA2, PPIAP22, PPP1R14BP3, PRDM11, PRELID3B, PRKAA1, RAD18, RCN2, RFC3, RFK, RGS1, RNF11, RNF157, RNPC3, RP11-124L9.1, RP11-3J10.7, RP11-463D19.2, RP11-468E2.2, RP11-500M8.7, RP11-574K11.31, RP11-61N20.3,
RP11-778D9.4, RP11-80H18.3, RP5-1021I20.4, SACM1L, SC5D, SDHAF3, SIGLEC5, SLC2A4, SLX1A, SMC3, SNAPC1, SNRPGP2, SNX5, SOX4, SP4, SPIN4, SPMIP4, SPTSSA, SRGAP2C, SRSF1, SSTR2, SUB1, SUMO2, SYAP1, SYNJ2BP-COX16,
TBC1D3, TBC1D30, TEF, TFAP2A, TGFB2, TIFA, TIFAB, TIGD2, TMA16, TMEM106B, TMEM231, TMEM237, TMEM38B, TOB2P1, TOE1, TOGARAM1, TREX1, TRHDE, TRIM37, TRMT2B, TSGA10, TTF1, TXNIP, TYW2, UBE2D1,
USP54, VMA12, WDR76, WHAMMP2, XRCC1, YAF2, YOD1, ZBTB14, ZBTB33, ZDHHC20, ZFC3H1, ZFP30, ZNF100, ZNF22, ZNF267, ZNF280B, ZNF512, ZNF570, ZNF639, ZNF713, ZNF92, ZNG1A, ZNG1C, ZRANB2, ZSWIM3
